CPC006 SKM1 6H-16-hydroxytriptolide-0.08
Homo sapiens, Enrichr library LINCS L1000 Chem Pert

Set type: genes differentially expressed after treatment with a drug or compound
Resource: https://clue.io/

Up-regulated or higher (109):
NUDT9, TBC1D1, FBXO7, PRR14, IFT81, KCNN4, COX7A2, COX7C, RADX, NBR1, DUSP22, CIZ1, TCF3, ADARB1, ABCD3, BCKDHB, PDE4DIP, PPFIBP1, RFC5, IL22RA1, MLEC, NPAS1, WFDC8, SMYD3, RPAIN,
CAND1, ULK2, RENBP, GRK6, HUS1, DPT, ATP6V0A1, NOX1, PDGFRA, GRM4, CLTA, KLK8, AHCYL2, CD164, IVD, CDC27, PTN, DECR1, DICER1, ITPR1, PRKCI, INO80B, HTR5A, ACSL5, ZBTB24,
MAP7, MIA2, SKP1, SLC37A4, TNK2, ALDH18A1, BCL7C, TCP11L1, IGFBP6, DNAJB2, DKFZP434A062, PTPRB, ZNF451, LOC145678, IFRD1, NRG1, AAGAB, ENSA, CPA2, MPZL1, ITGBL1, ZKSCAN4, KIF22, CCND2, IQCC,
SYNRG, HUNK, RTN3, STUM, CALY, IKZF4, KRT10, EPS8L1, HSP90B1, VPS26C, MEIS3P1, PRAMEF11, EI24, ALDH6A1, IGFBP1, PTMA, P2RY2, IFNGR1, NR4A3, GYG2, ACSL1, IFT122, LINC03124, COX7B, IPPK,
GPR161, NRXN3, NEU2, DEFB1, BBIP1, TRAPPC6A, EXOSC4, CFLAR, PATJ

Down-regulated or lower (121):
- ACAP1 (ArfGAP with coiled-coil, ankyrin repeat and PH domains 1)
- ACAT1 (acetyl-CoA acetyltransferase 1)
- ACOT9 (acyl-CoA thioesterase 9)
- AGL (amylo-alpha-1,6-glucosidase and 4-alpha-glucanotransferase)
- ANP32A (acidic nuclear phosphoprotein 32 family member A)
- AOX1 (aldehyde oxidase 1)
- AP1M2 (adaptor related protein complex 1 subunit mu 2)
- AQP1 (aquaporin 1 (Colton blood group))
- ARHGAP25 (Rho GTPase activating protein 25)
- ARHGAP44 (Rho GTPase activating protein 44)
- ATF7 (activating transcription factor 7)
- ATP2B2 (ATPase plasma membrane Ca2+ transporting 2)
- ATP2C1 (ATPase secretory pathway Ca2+ transporting 1)
- ATPAF2 (ATP synthase mitochondrial F1 complex assembly factor 2)
- ATRN (attractin)
- ATXN10 (ataxin 10)
- ATXN3L (ataxin 3 like)
- ATXN7L1 (ataxin 7 like 1)
- BCAN (brevican)
- BCAT1 (branched chain amino acid transaminase 1)
- BCAT2 (branched chain amino acid transaminase 2)
- BIN1 (bridging integrator 1)
- BTC (betacellulin)
- BTG3 (BTG anti-proliferation factor 3)
- BUB1 (BUB1 mitotic checkpoint serine/threonine kinase)
- C5 (complement C5)
- CALM1 (calmodulin 1)
- CASP3 (caspase 3)
- CCHCR1 (coiled-coil alpha-helical rod protein 1)
- CCNF (cyclin F)
- CCNT2 (cyclin T2)
- CDH1 (cadherin 1)
- CEP135 (centrosomal protein 135)
- CHAT (choline O-acetyltransferase)
- CHI3L1 (chitinase 3 like 1)
- CLEC1B (C-type lectin domain family 1 member B)
- CLN8 (CLN8 transmembrane ER and ERGIC protein)
- COA3 (cytochrome c oxidase assembly factor 3)
- COASY (Coenzyme A synthase)
- COG7 (component of oligomeric golgi complex 7)
- COPS7A (COP9 signalosome subunit 7A)
- CREBBP (CREB binding lysine acetyltransferase)
- CROCC (ciliary rootlet coiled-coil, rootletin)
- CRYZL1 (crystallin zeta like 1)
- CSNK2A1 (casein kinase 2 alpha 1)
- CTF1 (cardiotrophin 1)
- CYB5A (cytochrome b5 type A)
- DCAF8 (DDB1 and CUL4 associated factor 8)
- DCLK2 (doublecortin like kinase 2)
- DDIT4 (DNA damage inducible transcript 4)
- DMAC2L (distal membrane arm assembly component 2 like)
- DOC2B (double C2 domain beta)
- EED (embryonic ectoderm development)
- EGFR (epidermal growth factor receptor)
- EPB41L2 (erythrocyte membrane protein band 4.1 like 2)
- EPHA3 (EPH receptor A3)
- EPO (erythropoietin)
- ERC2 (ELKS/RAB6-interacting/CAST family member 2)
- ESS2 (ess-2 spliceosome associated protein)
- EWSR1 (EWS RNA binding protein 1)
- EXOC3 (exocyst complex component 3)
- EXOSC5 (exosome component 5)
- FCER1G (Fc epsilon receptor Ig)
- FGFR2 (fibroblast growth factor receptor 2)
- FMO2 (flavin containing dimethylaniline monoxygenase 2)
- GABRR2 (gamma-aminobutyric acid type A receptor subunit rho2)
- GAPDH (glyceraldehyde-3-phosphate dehydrogenase)
- GATA3 (GATA binding protein 3)
- GGCX (gamma-glutamyl carboxylase)
- GNA12 (G protein subunit alpha 12)
- GOLGA2 (golgin A2)
- GRTP1 (growth hormone regulated TBC protein 1)
- GTF2E2 (general transcription factor IIE subunit 2)
- GUCY1B1 (guanylate cyclase 1 soluble subunit beta 1)
- HADHB (hydroxyacyl-CoA dehydrogenase trifunctional multienzyme complex subunit beta)
- HAND2 (heart and neural crest derivatives expressed 2)
- HCG4B (HLA complex group 4B)
- HLA-DRA (major histocompatibility complex, class II, DR alpha)
- HS3ST1 (heparan sulfate-glucosamine 3-sulfotransferase 1)
- HSP90AB1 (heat shock protein 90 alpha family class B member 1)
- ICAM1 (intercellular adhesion molecule 1)
- ICAM3 (intercellular adhesion molecule 3)
- IQGAP1 (IQ motif containing GTPase activating protein 1)
- JMJD6 (jumonji domain containing 6, arginine demethylase and lysine hydroxylase)
- KHDC4 (KH domain containing 4, pre-mRNA splicing factor)
- KIF14 (kinesin family member 14)
- KLHL21 (kelch like family member 21)
- LIPA (lipase A, lysosomal acid type)
- LPGAT1 (lysophosphatidylglycerol acyltransferase 1)
- MNAT1 (MNAT1 component of CDK activating kinase)
- MTERF3 (mitochondrial transcription termination factor 3)
- NIPSNAP2 (nipsnap homolog 2)
- NRAS (NRAS proto-oncogene, GTPase)
- NRBP1 (nuclear receptor binding protein 1)
- OPLAH (5-oxoprolinase, ATP-hydrolysing)
- PAX8 (paired box 8)
- PGM1 (phosphoglucomutase 1)
- PIK3C3 (phosphatidylinositol 3-kinase catalytic subunit type 3)
- PLEKHH3 (pleckstrin homology, MyTH4 and FERM domain containing H3)
- PLP1 (proteolipid protein 1)
- PLS3 (plastin 3)
- PLSCR2 (phospholipid scramblase 2)
- QTGAL (queuosine-tRNA galactosyltransferase)
- RAB11FIP2 (RAB11 family interacting protein 2)
- RALA (RAS like proto-oncogene A)
- RECK (reversion inducing cysteine rich protein with kazal motifs)
- RFX1 (regulatory factor X1)
- RFX5 (regulatory factor X5)
- SERPINB3 (serpin family B member 3)
- SESN1 (sestrin 1)
- SGCB (sarcoglycan beta)
- SIKE1 (suppressor of IKBKE 1)
- SLC35A1 (solute carrier family 35 member A1)
- SLC38A6 (solute carrier family 38 member 6)
- SMNDC1 (survival motor neuron domain containing 1)
- SYPL1 (synaptophysin like 1)
- TCERG1 (transcription elongation regulator 1)
- WASHC5 (WASH complex subunit 5)
- ZNF451 (zinc finger protein 451)
- ZNF821 (zinc finger protein 821)
- ZNF862 (zinc finger protein 862)
